Gene list: CLK2
Species: Homo sapiens
Database: Harmonizome dataset CM4AI KOLF21J CRISPRi Gene Perturbation Atlas
Description: CDC-like kinase 2. This gene encodes a dual specificity protein kinase that phosphorylates serine/threonine and tyrosine-containing substrates. Activity of this protein regulates serine- and arginine-rich (SR) proteins of the spliceosomal complex, thereby influencing alternative transcript splicing. Chromosomal translocations have been characterized between this locus and the PAFAH1B3 (platelet-activating factor acetylhydrolase 1b, catalytic subunit 3 (29kDa)) gene on chromosome 19, resulting in the production of a fusion protein. Note that this gene is distinct from the TELO2 gene (GeneID:9894), which shares the CLK2 alias, but encodes a protein that is involved in telomere length regulation. There is a pseudogene for this gene on chromosome 7. Alternative splicing results in multiple transcript variants. [provided by RefSeq, Jun 2014] (NCBI Entrez Gene Database, 1196)
Set type: gene perturbation
Association: gene-gene perturbation associations by differential expression of gene A following perturbation of gene B
Measurement: gene expression by RNA-seq

Increased expression (287):
EXTL1, CATIP, GH1, MROH6, DLX4, ITGA10, ANKRD53, TSPAN8, IL2RB, EMILIN1, P2RX1, PIK3C2G, KCNJ4, ABCC3, FOSB, TFPI, GAPDHS, CLRN2, C2CD4D, TNS4, EPN3, BIN2, VXN, GUCY1A1, TENT5D,
DNAAF6, AHSG, ANXA1, MGAT4D, ETV2, SULT6B1, REN, ADH1A, SHCBP1L, FCGR3A, TAL2, ERAP2, TNFSF10, ASB12, FGL2, LYST, SERPINE3, OR2B6, KRT27, OR2J2, GALP, PAX2, LYVE1, FETUB, PTGFR,
SGCA, NRROS, ANKK1, PSD2, SOWAHB, GMNC, LRRIQ4, OVCH2, HIPK4, SLC37A2, EIF2S3B, CHRNB3, LHX6, RAMP3, PARM1, GMFG, EDDM3A, ACTL7A, MPP4, SLC28A3, LGALS4, IL22RA1, SPMIP9, MLN, APOBEC3G,
LMNTD1, RAB36, TSPAN1, OR52E5, GCSAM, KHDC1L, ZNF705D, F5, ARL14EPL, DNAAF1, TAS2R60, SPEGNB, SPMIP3, CIMAP1D, LOC124903233, CTXND1, H4C14, CIBAR2, CFAP206, CPLANE2, PLAAT2, DEFB108B, DLK1, PRG4, FRK,
CD274, CD6, AGTR1, INHBC, IL31RA, SRMS, CEMP1, ALDH7A1, DNAJC5G, SLC6A2, IGFL2, TMPRSS11A, ZNF98, UTS2, PRR4, CFAP45, SCIMP, CXCL16, NR1I3, OR7C1, LOC124900192, MTNR1B, OR2A1, TBX22, KLRK1,
LKAAEAR1, GLOD5, BDKRB2, SIRPG, IL9R, PCDHGB4, APOH, NGB, ZP2, IGSF6, MFSD6L, HSF4, RASL11A, RORC, HSPB9, NT5DC4, C7orf33, NTN5, CDH17, MUCL1, PCDHGA7, QNG1, KLF2, DPRX, HHATL,
BTNL3, WFDC8, TRADD, CD53, ZNF541, CLEC4D, PSKH2, EDN3, TUBA8, TRIM54, GABRR1, EMP1, COX6A2, CSF3R, PTGDR, CTSO, DMRTC1, DMRTC2, CSF1R, SLX1A, CLEC1A, ADAM29, NAT2, KCNA2, OTP,
MEPE, IL17B, CNR2, MB, EVI2A, ASCL2, ASCL1, IGF2, TMEM86A, APOL6, CA5A, ACKR1, ABCA10, NOBOX, SLC7A4, FADS6, POTEI, PGR, LHX5, MMP1, CAMK2B, MRPS2, OR56B1, LRRC74A, FGF10,
PLCD4, DEFB134, ZNF534, TGFB1, SPATC1, MCM7, SLC22A24, SOX30, ZBTB9, MIDN, CKM, OLIG1, HEY1, SAPCD1, MCEE, MFSD12, CELF1, LARP6, MMS22L, IL34, GATAD2A, KCNK2, ZNF619, H4C4, TEDC1,
KLK1, THADA, PSMC3, USP27X, SLC27A2, MANBAL, OTOF, ESR1, PARL, CRK, CSTB, MSR1, JAK1, ATP6V1E1, GTF2H5, SPOCK3, ADAMTSL4, PKHD1, RRAGB, ARB2A, NRSN2, GRINA, ZC3H18, BTG2, GLT8D2,
USP15, KIN, PMPCA, COL23A1, SIPA1, MT1X, COPS8, CKB, TMEM183A, VAMP1, DEMA1, CC2D1A, ARID1A, MACROH2A2, TOM1, SRCAP, GPS1, KIF15, TMCO1, LARP1B, KIAA1328, PLD5, TRAP1, NDUFC1, STX7,
TLE5, TARS2, SCN4B, RLF, SBK1, PTPRM, ZNF250, MAP3K7, SNAPC3, FAM110A, RAD9A, PCTP

Decreased expression (143):
SBK2, LRRIQ1, ZNF365, ZNF396, CYP3A43, ADGRV1, GALNT9, NBEAL1, FAM181B, FSTL1, UCMA, GSG1, SLITRK3, CSPG4, ZMYND15, GP1BA, RND1, SOWAHD, STK31, MMP21, SLC35B2, STX19, ZAR1L, ID2, FAM186A,
CDK3, CXCL14, LOC390937, ZNF853, TBX6, BNIP3, LRRTM2, HGF, UCP3, F7, CR1, TCEA3, LYPD1, ALS2CL, KCNA3, ABLIM3, CALR3, ANKRD65, MYLK4, LOXHD1, AGAP2, LYPD5, NRP1, DRD3, ACSS1,
MAB21L3, F11, LAIR1, EIF4E1B, FMNL2, IGF1, TECPR1, TSC22D1, AP1S2, MGAT5, F8, HSBP1L1, NRG4, BIK, CBR3, VPS37C, RILP, SDCBP, SNTB1, ADAM15, CHMP1A, CLDN12, CTBP2, NFATC2IP, CADM2,
ZNF814, PRR5, CGNL1, UBE2V1, SLC19A2, FAM107B, CEP131, SIAH1, RGPD6, CD200R1, CYP46A1, POLR1G, COX6B2, EHBP1L1, API5, PHF5A, NT5DC2, SLC12A1, ACSF3, LCP1, NPR2, NLRP10, MISP3, SLC25A5, CLK2,
RALGDS, ATP6V0E2, DPPA4, DSC2, LAMC1, PMF1, ZFPM1, AKT3, RRAGD, KYAT3, EPHA7, JHY, MAP9, KIAA1549L, CSNK1G3, ICMT, GOSR2, SFRP1, EIF3J, RNF146, NLGN4X, RABEP2, RRN3, PTPRN, PIKFYVE,
CCSAP, PGBD1, CSNK1A1, SNX24, CBLB, RFFL, PPP1R1C, PDLIM1, AP3S1, FAM120C, ACY1, PVALB, SPP1, NRP2, USP19, TSPAN10, URB2, SERPINI1
